ZBTB38
Homo sapiens, Harmonizome dataset LINCS L1000 CMAP CRISPR Knockout Consensus Signatures

zinc finger and BTB domain containing 38. The protein encoded by this gene is a zinc finger transcriptional activator that binds methylated DNA. The encoded protein can form homodimers or heterodimers through the zinc finger domains. In mouse, inhibition of this protein has been associated with apoptosis in some cell types. [provided by RefSeq, Jun 2010] (NCBI Entrez Gene Database, 253461)

Link: https://ncbi.nlm.nih.gov/gene/253461
Set type: gene perturbation
Association: gene-gene associations by differential expression of gene A following perturbation of gene B
Measurement: gene expression by L1000 assay

Increased expression (250):
ZDHHC6, LCN2, CXCL8, IFI44, LGALS3BP, IFI44L, WT1, MX1, CASP10, TNFSF10, RSAD2, CCL20, PDZK1IP1, IFIT1, PI3, SRPX, ICAM2, RELB, ALDH1A3, FAM171A1, CFB, TSPAN8, CXCL1, OAS1, KLHL21,
ARID4A, HERC6, MYBPC1, CSTA, IFI6, IFIT3, HERC5, PRKCA, PTK2, BIN1, MAOB, LGALS13, SVIL, RNF144A, IL1RN, ADI1, H2AC6, IFITM1, TM4SF1, GPRC5A, MMP7, NIBAN1, IFI27, CD3D, GMPR,
MDK, C3, SNCA, GPX1, LIF, IRF7, PLGRKT, LAMC2, SELL, TP53I3, ASS1, LPAR6, RPL36, DES, SERPINB2, LGALS3, AKAP12, RCAN1, CKM, TRIB2, CD48, BTG2, OAS2, FABP7, OAS3,
MRPS16, MIA, CXCL5, RARRES1, GSPT2, ABLIM1, MSLN, DYRK4, MX2, RRAGD, SAMD9, MGP, IFITM3, DUOX2, IFITM2, LST1, DLK1, OPTN, MT1E, ATF3, ACP3, CORO1A, SLPI, ACAT2, PRUNE2,
GREB1, HACD1, COX7A1, ALOX5, MT1H, FABP5, GPX7, IL2RG, SELENOW, ADO, OLFM4, SLN, FN1, MT1HL1, MYB, STAT1, MT1X, LGALS1, IKBKE, PITX3, ISG15, ZBTB18, SPOCK2, CHI3L2, GABRP,
IFIT5, LCP2, FGFBP1, RTP4, PDLIM3, LY86, ALDH3B1, TNFAIP3, JAG1, CAPG, MT1G, NUDT4, IFI35, PGGHG, CRYAB, TRIM22, HSD17B12, LTF, CAPN3, USP18, FERMT1, CHD7, NAT1, LY96, BST2,
NBL1, IGFBP2, OASL, STK38L, SOAT1, KLK10, PTGDS, SP110, SCD, ODC1, MUC4, LGR5, DHCR24, HBD, CPVL, PELI2, MALL, LBH, IFIT2, AIF1, PEG3, MARCKSL1, ZNF185, DNAJB1, ARMCX1,
MSMB, FHIT, BCL2A1, JPT1, HSPB7, RUBCNL, SERPINB1, TMC5, KLK6, QKI, GIMAP6, CD300A, SYNM, GPR65, KANK1, RGS10, SOBP, SFRP4, ATP10B, GATA6, MYL1, AGA, COX15, SIRT3, CTH,
PLAUR, VWA5A, TARP, TTN, STEAP1, SELPLG, BIK, LTA4H, SNHG32, CHST3, H2BC5, NMB, XAF1, FEZ1, ZCCHC24, EPHB2, SH3GLB1, GYG1, CDH2, ADRA2A, CXCL2, PLA2G2A, F8, TRIP6, TSPAN7,
MARCHF8, GSDME, TSNAX, HOXB13, ZNF106, MAP4K4, NKX3-1, PARP12, ANK2, CXCL3, SMPX, DDX60, ACTN2, CELF2, SLC35A3, LAT2, PSMD10, INAVA, COCH, RNASET2, PSMB8, TRMT2B, PSMB9, TMEM164, MYD88

Decreased expression (248):
MAP7, SYNGR3, CD40, FGFR3, MAGEA3, ACKR3, SELENOP, IMPA2, ENPP2, SDC2, NEAT1, SCGB1D2, NNMT, PERP, TNS3, ARNT2, TFF3, TWIST1, HMGCS2, SLIT2, GLOD4, PCK1, SCGB2A2, SLC3A1, PHACTR2,
SLC38A1, TIMP3, CASP2, SCGB2A1, NFKBIE, L1CAM, GSTA1, ADM, GREM1, CTSZ, HSD17B2, STC1, PAX5, DSP, MTCL1, RCAN2, ALDH1A1, TPD52, MAGEA12, PDK4, TOX3, SCARB2, ATP2A3, SCAMP1, FKBP5,
CA2, SYCP2, CALD1, BLNK, CPE, CLU, INA, HOXC6, ZNF395, COXFA4L2, GOLGA8A, NBPF10, OLFM1, GRB14, ANO10, CPT1A, TBC1D9, PPL, TPD52L1, DST, HDHD5, EGLN3, EDNRB, GRIA2, GTF2I,
CBX1, GPI, SLCO4A1, CHN1, CBX6, CENPX, GLUL, TPBG, COL15A1, LMAN1, LOXL2, GCH1, SHOX2, PRPF8, CGA, NXN, TENT4A, GULP1, TBC1D30, TMEM14A, TCF4, TMEM176B, SERPINA6, ITGA6, RHOBTB3,
NTS, HEBP2, DIO2, TMEM47, KRT8, CYP26B1, FOXF2, FTH1, NFATC3, GPR37, ACADVL, BSG, NBEA, PNN, KCNJ15, GSE1, GBA1LP, SHC1, TSPAN13, HSPA4, PLA2G4A, ENOPH1, DDAH1, TATDN2, ECHDC3,
CXCL9, PAWR, ARL6IP1, TFPI, SLC6A8, CEL, RAB40B, SLC29A1, EXPH5, CDS1, MEST, HACD3, PLPP3, MGLL, ADAMDEC1, MAGEA1, SCD5, SEC14L1, MTA1, RRM2, PLOD2, DLG1, DOCK9, PBX1, AUTS2,
ACTN4, CPS1, RUNX1T1, FAM3C, BEX1, TXN, MMP9, FGFR2, EML4, IGSF3, MAP3K5, FOXG1, ARHGEF12, BRD2, GRAMD1C, SMC2, PLPPR4, FLT1, PRKCSH, IGF2BP3, SF3B4, UGT2B15, FZD10, RGS16, KMT5A,
HILPDA, DNAJA3, RTL8C, NETO2, PAPSS1, TUSC3, TACC3, GAMT, RAB26, RC3H2, GNA11, LAMB1, PPFIBP2, EPCAM, SLBP, SDHAP1, TSPAN5, CHGB, ATP6V1A, ADGRF5, INSR, CKS1B, SCAF11, FANCI, PLXNB1,
MMP12, APLP2, CST1, MECOM, ZDHHC11, ALPL, AKR1C3, TWSG1, KRAS, PRDX2, EXT1, ABCA2, ESRP1, PSCA, TSC22D2, C4BPA, KRT20, ABCB1, GPSM2, SNRNP200, EIF4G1, BTF3P11, ZBTB38, DYNLRB1, MCM5,
NDRG1, MOB4, MBOAT7, CCL19, DAAM2, SEPTIN11, THBS2, TAF9B, BDNF, ETFA, SRSF10, PLCB4, ETS2, OPHN1, FOXF1, SEMA6A, DSTN, UBA1, GPNMB, TTR, GUCY1A1, NUTF2, FOXE1
